Gene list: EPCAM OE human GSE41804 sample 370
Species: Homo sapiens
Database: Enrichr library Gene Perturbations from GEO
Study: GSE41804
Set type: genes differentially expressed after knockdown, knockout, mutation or overexpression of the named gene
Resource: http://www.ncbi.nlm.nih.gov/geo/

Up-regulated or higher (292):
LHX8, FBXW10, GAGE8, PTCSC1, DCANP1, GABRR3, HECW1, TTTY15, ZFHX4-AS1, MMP12, C2CD4A, KIAA0408, RPTN, GCNT3, BAMBI, FBXL19-AS1, SYT1, LOC101928663, PMAIP1, PKIB, ZNF80, OR3A3, SLCO1B3, LOC100506851, SFN,
LOC101929122, RPL39L, RD3, ZNF280A, LALBA, CD1B, ARHGEF7-AS2, CCR3, MAGEA12, PROK2, LOC101929570, GPR84, MMP7, LINC00479, DOCK4-AS1, RPS4Y1, KIR2DL4, DUSP5P1, MAGEA6, NFE4, TRPC3, GNG8, GJB4, LOC414300, TAS2R40,
LINC02912, ZSWIM5, S100A2, CFAP107, CCNYL2, MAPK13, CIMAP3, C2orf81, GDF15, LARP6, SCG3, JARID2-AS1, FLJ35816, LOC101928476, KIF15, LOC100507634, TP53TG3B, DNAI3, CPLX2, ANKS3, IL22RA2, DGCR5, SLC2A1, MMP27, CXCL13,
LOC346887, EDARADD, TSSK4, KDM5D, TMEM169, LY6E, LOC100506858, DKK1, NMRAL2P, CRNDE, CXCL6, CD24, PVALB, TRIM16, CCR4, TINAG, MAL, TBC1D28, WNT5A, KRABD1-AS1, MAGEA2B, LIN28B, CHIT1, KCNH7, GRID1-AS1,
ABHD17A, ASAP1-IT1, SLC13A3, SERPINB2, LOC100132207, LY6S-AS1, PTPN20, DGKG, TMPRSS3, GAGE12I, NKX1-1, SPP1, LOC101927282, PDCD4-AS1, LINC01545, MAGEA3, HLA-DRB4, LOC646482, CARD18, ARMC3, LOC646484, LOC646736, TMEM26, C4orf54, CSAG3,
FZD6, PI15, VLDLR, LOC100288310, LINC02961, LINC00942, LOC101928580, ZNF526, SLC7A11, LOC101929586, LOC101929210, LINC00189, FAM201A, PHOX2B, WFDC11, LHFPL4, LINC01257, GAGE12C, LOC728819, LOC100996345, SNORD116@, SLC30A2, KLF1, S100A8, LOC100507025,
LINC00221, LINC01500, DNAI7, LOC100132345, AKR1C1, GPR27, GAGE5, SLC34A2, AKR1B10, LOC339862, KRT19, DNAJC5B, SLC7A11-AS1, C1QTNF4, PNMA8A, LOC100507653, TNP1, TUSC3, HTN1, MAGEL2, PSORS1C3, CELF5, TAAR3P, LOC101929517, CHRNB4,
AP1M2, LINC01619, LOXL4, LHFPL3-AS1, NME8, ICAM4, KIAA0509, TPTE, LINC02899, PRDM13, NRCAM, LCN2, TMEM252, LOC101928989, LOC339975, SNHG28, LOC100130992, NLRP7, OR11A1, SLN, LOC646903, SRXN1, LINC01398, ZNF99, RHOXF1,
RAB39A, INTS4P1, TRPA1, PRKAA2, NQO1, DIRAS2, SMKR1, SLC6A3, C3orf52, LOC646588, AKR1C2, LOC284788, ST8SIA1, LINC00327, RNASE2, VAX2, KRTAP4-8, MMP9, RASEF, ITLN1, SLC16A9, PAX8-AS1, GAGE12E, CTTNBP2, ACTL8,
KIR2DS5, MAGEB6, TMEFF2, RNF157-AS1, TESMIN, DCAF4L2, SCN3B, LCA5L, SYNPR-AS1, FFAR4, CTXN3, RYR1, ZNF204P, PSMA8, GCSAM, OR5E1P, KANK4, EID3, S100A9, PAX9, LOC101929690, LTF, ALDH3A1, LINC01087, MMP1,
NLRP2, OR7E24, CFAP47, DSC1, LINC00567, CIMIP4, SLC44A5, NALF2, RLN2, ARL9, LOC100287349, RGMB-AS1, CCDC60, TGM3, SPTA1, GAGE3, POPDC3, SHISA2, TTTY12, APOBEC3B, MIR3663HG, SOX9, FDCSP, MME, DUSP21,
COX7B2, XPNPEP2, CDY1, KRTAP19-3, CABYR, LINC00408, MS4A3, TTTY4C, UAP1L1, MISP, NXF2, LOC285957, KHDC3L, FAM95A, FBXW10B, LINC01816, ADAMDEC1

Down-regulated or lower (307):
A1BG, AASS, ACR, ACTC1, ADAMTS17, ADAMTS3, ADCY1, ADIPOQ, ADRA1A, AGXT, AHI1-DT, AKAIN1, AKR1D1, ALPL, ANO5, ANXA10, APBA1, APOA5, APOF, APOL5, AQP8, ARL14, ARMH4, ASB5, ATP1A2,
ATXN8OS, BCAR4, BMX, BPIFA4P, BRINP3-DT, C12orf56, C3P1, C9, CAPN14, CASP14, CCDC142, CCDC159, CCDC89, CCNT2-AS1, CCR9, CDO1, CFHR5, CHRM2, CHRNA9, CLRN3, CNDP1, CNGA1, CNTN3, CPA6, CPS1,
CPS1-IT1, CRISP2, CRP, CSMD3, CTF1, CTNNA2, CYP17A1, CYP2A13, CYP2A6, CYP2A7, CYP2B6, CYP2B7P, CYP3A7, CYP46A1, CYP4A11, CYP8B1, DACH2, DCAF4L1, DDX53, DGKK, DKK4, DNMT3B, DNMT3L, DYDC2, DYNLT5,
ENKUR, EPHA1, F9, FAM110C, FAM151A, FAM9C, FFAR2, FGF13-AS1, FLJ13744, FLJ20712, FLJ46875, FMO2, FMO6P, FNDC5, FOLH1, FOLH1B, FRY-AS1, G6PC1, GALP, GALR1, GARIN1A, GATM-AS1, GBA3, GDA, GJA5,
GLT1D1, GNMT, GOLGA8IP, GPR162, GPR88, GREM2, GRK7, GSTT1, GSTT2, GYS2, HAMP, HCRTR2, HGFAC, HMX2, HPGD, HRG, HS3ST5, HSD3B2, HSPB9, HTR1D, HYAL6P, IFNA7, IGF2, IL12A, IL17C,
IL17D, INSC, INSM2, ITIH3, IYD, JAKMIP2-AS1, KCNJ3, KCNU1, KLF15, KRTAP4-7, KRTAP5-9, LANCL3, LCTL, LECT2, LEPR, LINC00298, LINC00470, LINC00639, LINC00844, LINC01018, LINC01082, LINC01208, LINC01490, LINC01554, LINC01558,
LMO1, LOC100130815, LOC100131510, LOC100131860, LOC100132661, LOC100133131, LOC100134040, LOC100134368, LOC100287241, LOC100289312, LOC100499194, LOC100505501, LOC100505570, LOC100505685, LOC100506591, LOC100506848, LOC100507235, LOC100507477, LOC100653233, LOC101926975, LOC101927159, LOC101927310, LOC101927907, LOC101928283, LOC101928418,
LOC101928539, LOC101928748, LOC101928797, LOC101928893, LOC101929164, LOC101929196, LOC101929268, LOC101929284, LOC101929312, LOC101929488, LOC102723448, LOC102723661, LOC145837, LOC148696, LOC157273, LOC157740, LOC284244, LOC401134, LOC652147, LOC728024, LOC729162, LPA, LRRC3B, LRRTM4, MB,
MCF2L2, MGARP, MGC27382, MIR205HG, MKNK1-AS1, MRGPRX3, MT4, MUC2, MUC3A, MYH4, MYL1, NAV2-AS2, NAV2-IT1, NEXN-AS1, NR1I3, NRSN2, OPRPN, OR1D2, OR2F1, OR4F29, OR51E1, OTC, P3H3, PAGE4, PCDHGA4,
PCOLCE, PCP4, PLA2G3, PLD5, PLK5, PRL, PRO1483, PRR18, PRSS1, RALYL, RBMY3AP, REN, RFX6, RPGRIP1, RTL9, SCG5, SCGN, SCN9A, SENCR, SERPINA12, SERPINA4, SGIP1, SIGLEC15, SLC10A1, SLC1A2,
SLC22A1, SLC25A41, SLC32A1, SLC35D3, SLC7A2, SLITRK1, SLITRK2, SLITRK4, SNPH, SOS1-IT1, SPATA3-AS1, SPATA41, SPATA42, SPDYA, SPINK1, SPMIP10, SPO11, SPP2, SRY, SSTR2, STPG4, SULT1E1, SYNDIG1, TCAM1P, TCEAL7,
TCF7L1, TERLR1, TEX47, TGM7, THSD7B, TM4SF5, TMEM74, TNNI3K, TOX2, TPPP2, TRBV25-1, TRBV7-3, TRIM49, TRIM55, TRPC5, TSIX, TSLP, UGT3A1, UPP2, VIL1, VTCN1, WNK4, XDH, XIRP2, XIST,
XK, ZNF385B, ZNF469, ZNF491, ZNF73P, ZNRF4, ZP2
